Gene list: GSE157960 2 V 1 PROGESTERONE MOUSE
Species: Mus musculus
Database: Enrichr library RummaGEO DrugPerturbations 2025
Study: GSE157960
Set type: genes differentially expressed after treatment with a drug or compound
Resource: https://rummageo.com/

Up-regulated or higher (589):
Aaas, Abcb8, Abcf2, Actl10, Actr6, Adcy7, Adgrg7, Adora2b, Adpgk, Afg2a, Aggf1, Agps, Ahcy, Ak4, Akr1b1, Alad, Aldh16a1, Aldh1a2, Aldoa, Alg9, Alpk1, Als2, Anapc1, Anapc4, Ankfy1,
Ankib1, Ankmy1, Ankrd34a, Ankrd37, Apex1, Arhgap11a, Arhgap4, Arhgap45, Arl6ip1, Arrb2, Bnc1, Aspm, Atad5, Atp6v1b2, B3gnt7, B4galt1, B4galt5, Bak1, Bard1, Baz1a, Bcl2l12, Bclaf3, Bicdl1, Bmf, Bmper,
Brca1, Brip1, Bst1, C1qbp, Cacul1, Cad, Cadm4, Card10, Cbx2, Cbx5, Cc2d1b, Ccdc18, Ccdc38, Ccdc88b, Ccdc92, Ccl2, Ccn6, Ccnf, Ccnj, Ccr1, Cct3, Cct5, Cct8, Cd320, Cd72,
Cdc42ep1, Cdca7l, Cdh3, Cdk5, Cdkl2, Cdt1, Cenpf, Cenph, Cenpi, Cep57l1, Cers4, Ch25h, Chaf1a, Chaf1b, Chct1, Chrnb1, Chtf18, Cideb, Cldn12, Clspn, Coprs, Coro1a, Cpox, Crb2, Creb3,
Cryl1, Csf1, Csf1r, Csf3r, Csnk1g1, Ctnnal1, Cul2, Cx3cr1, Cxadr, Cyp2s1, Dbn1, Dcbld2, Dck, Dcp2, Dctd, Dctn6, Dctpp1, Ddah1, Ddb1, Ddc, Ddx43, Depdc5, Dffa, Dgkz, Dglucy,
Dhrs13, Dis3, Dap3, Dna2, Dnajc6, Dock11, Donson, Dtl, Dtx2, Dusp9, E2f1, E2f3, Egln3, Elac2, Emilin2, Enpp4, Epb41, Eps15, Ercc6, Ercc6l, Ero1a, Esyt3, Exo1, Exoc6b, Ezh2,
Ezr, Fam111a, Fam162a, Fam184a, Fam237b, Fanci, Fbl, FCGR1A, Fcho1, Fem1b, Fen1, Fermt3, Fignl1, Focad, Foxo4, Foxo6, Fras1, Frmd4b, Frmd8, Frrs1, Ftsj3, Gadd45b, Galnt7, Gapdh, Gar1,
Gart, Gcat, Gdap2, Gemin5, Gemin6, Ggt7, Gipc2, Gjb5, Gli3, Glrx, Gmnn, Gna15, Gnl2, Gnl3, Gnptab, Golm1, Gpc2, Gpm6a, Gpn3, Gpr179, Gpr84, Gpsm3, Gstcd, Gtf2h4, Gucy2c,
Gsr, H1f1, H1f5, H3-3B, Hat1, Haus6, Hck, Heatr1, Heatr5b, Hells, Hexb, Higd1a, Hmgb3, Hnrnpm, Hnrnpu, Hormad2, Hpdl, Hrob, Hsp90aa1, Hsp90ab1, Ifi30, Il13ra1, Il18, Il1rap, Il22ra1,
Ildr2, Impa2, Incenp, Inpp5d, Ints4, Ipo5, Irf1, Irf5, Isx, Itga6, Itgam, Jade3, Jpt1, Kars1, Kcnab2, Kcnd1, Kctd7, Kdm5a, Kif18a, Kif22, Kif23, Kirrel1, Kntc1, Kpna1, Ldha,
Lgals7, Lig1, Lmbr1l, Lmnb1, Lnpk, Loxl1, Lrrn4, Lrrc42, Lsr, Lvrn, Ly6e, Mad1l1, Man2b1, Map3k15, Map3k9, Map4k1, Mcm10, Mcm3, Mcm4, Mcm5, Mcm6, Mcm7, Mcub, Mdn1, Med17,
Megf6, Mfsd2a, Mgat3, Mical2, Mif, Miip, Mki67, Mmp24, Mms22l, Mns1, Mogs, Mrpl15, Msh2, Msh6, Msr1, Mst1r, Msto1, Mtcl3, Mtf2, Mthfd1l, Mtnr1b, Muc16, Mucl3, Mybbp1a, Mybl1,
Mybl2, Mylk3, Myrf, Naa20, Naa35, Nasp, Ncapd2, Ncf1, Nckap1l, Ncln, Ndc80, Drg1, Necab3, Nek3, Nemp2, Neu3, Nfam1, Nfkb2, Nherf1, Nme4, Noc2l, Noc4l, Nod1, Nol6, Nop14,
Nop2, Nop56, Nop58, Nop9, Npm1, Nr6a1, Nrm, Nsd2, Nub1, Nucleolin, Nudc, Nudt17, Nup133, Nup155, Nup188, Nup62, Nup85, Odc1, Ogfod1, Orc1, Otud5, P3h1, P4ha1, Pacsin2, Pak1ip1,
Palb2, Pald1, Panx1, Parp1, Parp10, Pask, Pcna, Pdcd11, Pdgfa, Pdk3, Pdxp, Pes1, Pfkl, Pgam1, Pgap1, Pgap6, Pgk1, Pgm1, Pigq, Pigs, Pik3cb, Pik3cd, Pim1, Pkhd1l1, Pkm,
Plagl2, Pld4, Plekha2, Plin2, Plod3, Plxna4, Pmaip1, Pms1, Podxl, Pola1, Pold1, Pole, Pole2, Polh, Polr1b, Polr3g, Pop1, Ppat, Ppfia4, Ppip5k2, Ppme1, Ppp2r5d, Praf2, Prim2, Prss16,
Psmb10, Psmc1, Psme2, Psmg2, Psrc1, Ptcd3, Ptgr1, Ptpn6, Ptprk, Pus1, Pxmp2, Rab44, Rad51ap1, Rad54b, Rbm28, Rbms1, Rcc1, Rcor2, Recql4, Reep1, Relb, Retreg3, Rfc3, Rfc4, Rfc5,
Rfwd3, Rgs3, Rhebl1, Rimkla, Riox1, Rnd1, Rnf4, Rpap3, Rps6ka1, Rps6kc1, Rrm1, Rrp12, Rrp1b, Ruvbl2, Sack1g, Sacs, Sap30, Scg5, Sdad1, Selenoi, Sema4c, Serpinh1, Setdb2, Sf3b3, Sfxn5,
Sh3tc2, Shisa8, Shisal1, Sipa1, Siva1, Ska3, Skp2, Slc16a10, Slc16a3, Slc19a2, Slc29a2, Slc2a5, Slc33a2, Slc35b2, Slc39a6, Slc44a1, Slc4a5, Slc5a6, Slc7a6, Slc9a5, Smarca5, Smim1, Smtnl2, Snph, Snrpg,
Snx10, Sowahd, Spast, Spatc1l, Spdl1, Spi1, Spidr, Spire2, Sptlc2, Srgap2, Srpk1, Ssrp1, St3gal2, St8sia1, Steap1, Stk26, Styxl2, Sult6b1, Sumf2, Suv39h1, Tacc3, Taf6l, Taf7, Tarbp1, Tasor2,
Tasp1, Tbc1d31, Tbrg1, Tdrkh, Tifa, Tigar, Tinagl1, Tk1, Tm4sf5, Tmc3, Tmc6, Tmem151a, Tmem41a, Tmem97, Tmem98, Tnfsf13, Tnni1, Tomm70a, Top2a, Topbp1, Tpi1, Tpp2, Tpr, Traip, Trh,
Trim59, Trim6, Trip13, Trmt10a, Trp53, Trpm2, Tspan7, Tspo, Ttll12, Ttll4, Ttyh3, Tufm, Tvp23a, Twf2, Tyms, Uba6, Ube2i, Ube2t, Ubtd2, Uchl3, Ulbp1, Unc5b, Upk1b, Upk3b, Usf1,
Usp13, Usp29, Usp5, Utp15, Utp18, Utp4, Vav1, Vav3, Vdac1, Vdr, Vil1, Vmp1, Vps13a, Was, Washc5, Wdhd1, Wdr12, Wdr3, Wdr36, Wdr47, Wdr62, Wdr75, Wdtc1, Wnt9a, Wt1,
Rad51, Xrcc6, Ybx3, Ypel2, Ywhag, Zcchc3, Zdhhc12, Zfp239, Zfp367, Zfp579, Zfyve21, Zmynd15, Zmynd19, Zwint

Down-regulated or lower (288):
Abcc9, Abhd14b, Ablim3, Acacb, Ackr3, Acp3, Acr, Acss3, ADH1C, Adh7, Adig, Aff3, Afm, Ajap1, Ak3, Mak, Angptl1, Antxr1, Aoc3, Arhgef25, Arhgef38, Arl4a, Arrb1, Aspa, Aspn,
Atp1a4, Azin2, B3galnt1, B4galt2, Bcat1, Bche, Bcl11a, Blacat1, Bmp5, Ca5b, Cacna1e, Cand2, Caps2, Cav3, Ccdc146, Ccdc24, Ccdc3, Ccdc81, Cdh19, Cdh6, Cdhr2, Cemip, Cfap263, Cfap276, Cfap68,
Cfap77, Cfap96, Chpt1, Chrdl1, Chst10, Chst2, Cimap3, Cldn2, Clec14a, Cnrip1, Col23a1, Col4a4, Cped1, Cpxm1, Crispld1, Crispld2, Crybb1, Cyp19a1, Cys1, Cytl1, Dach1, Dact1, Daw1, Dcaf11, Dgkb,
Dio3, Dipk2b, Dnai3, Dok7, Dpyd, Dpysl3, Drc7, Drd5, Dtx3, Duoxa2, Ebf1, Ecm2, Eddm3b, Edn3, Efcab6, Efemp2, Efs, Lbp, Elovl5, Epas1, Epha6, Esrrg, Fabp6, Fam107a, Fam171a1,
Fam216b, Fgf14, Fgl2, Fhl1, Fign, Foxp2, Fxyd1, Gadd45a, Galnt11, Galnt15, Galntl5, Gja4, Glb1l2, Gmnc, Gmnn, Gnao1, Gnb4, Gng11, Gpc6, Gpm6b, Hacd1, Hacd3, Hip1r, Hnf4a, Hnmt,
Hpgd, Htra3, Id2, Igfbp7, Ihh, Il7, Inmt, Iscu, Itga1, Itga9, Itih5, Itpr2, Itprid1, Kcna1, Kcna2, Kcnip1, Kcnq1, Kera, Klf15, Klhl14, Klk12, Lama2, Lin7b, Lonrf2, Lrat,
Lrrc10b, Lrrc17, Lrriq1, Lrtm1, Lsamp, Ltbp1, Mamdc2, Maml2, Mapk10, Mdfi, Me3, Meig1, Mep1a, Mfap5, Mr1, Ms4a18, Mtss2, Mtus2, Mymk, Myot, Nacad, Ncam2, Negr1, Nell1, Ngf,
Nherf2, Nipal2, Notch3, Npr2, Npy2r, Nr3c2, Nrg1, Nrip1, Ntn4, Ntng1, Ogn, Osbpl5, P2rx6, P2ry1, Paqr5, pc, Pcdha2, Pcdha6, Pcp4, Pde1c, Pde7b, Peli2, Penk, Pink1, Plch2,
Plin4, Plpp3, Pnck, Pon2, Prelp, Prickle2, Prkn, Prom1, Prrt1, Prrx2, Ptger2, Ptprt, Pygm, Rab27b, Rab3a, Rai2, Rapgef4, Rerg, Rgs2, Rgs9, Rhoj, Rnf125, Rp1, Scart1, Scg3,
Scn7a, Septin5, Sgk1, Sh3bgr, Shc2, Shfl, Slc22a15, Slc25a23, Slc6a17, Slc7a11, Slco2a1, Slco4c1, Slitrk3, Slitrk6, Smad9, Sned1, Snrpn, Sorbs1, Sorbs2, Sox13, Spag8, Sparcl1, Spata33, Spata6, Sphkap,
Spock2, Spon1, Spta1, St6galnac2, Stat5b, Stc1, Stmnd1, Sult1a1, Sycp1, Tatdn3, Tbpl2, Tc2n, Tcp11l2, Tex26, Tgfb1i1, Them5, Tlcd4, Tll1, Tmc5, Tmco2, Tmem100, Tmem271rt, Tpo, Tpsg1, Trmt9b,
Trp53i11, Tsc22d3, Tshz2, Tspan11, Tspan12, Ube2ql1, Ush2a, Wipi1, Wscd2, Zbbx, Zeb1, Zfp37, Zfp641
